Gene list: 28d CLT
Species: Rattus norvegicus
Database: Enrichr library TG GATES 2020
Set type: genes differentially expressed in rat or human cells and tissues after a compound
Resource: https://toxico.nibiohn.go.jp/english/

Genes (108):
- Acer2 (alkaline ceramidase 2)
- Acly (ATP citrate lyase)
- Alas2 (5'-aminolevulinate synthase 2)
- Alox15 (arachidonate 15-lipoxygenase)
- Atxn7 (ataxin 7)
- Baz2b (bromodomain adjacent to zinc finger domain, 2B)
- Bmpr2 (bone morphogenetic protein receptor type 2)
- Cadm1 (cell adhesion molecule 1)
- Ccnd2 (cyclin D2)
- Cdc73 (cell division cycle 73)
- Cdkl4 (cyclin-dependent kinase-like 4)
- Cep170 (centrosomal protein 170)
- Chic1 (cysteine-rich hydrophobic domain 1)
- Corin (corin, serine peptidase)
- Cyp2j4 (cytochrome P450, family 2, subfamily j, polypeptide 4)
- Cyp7a1 (cytochrome P450 family 7 subfamily A member 1)
- Dab1 (DAB adaptor protein 1)
- Dag1 (dystroglycan 1)
- Dnaja3 (DnaJ heat shock protein family (Hsp40) member A3)
- Dusp6 (dual specificity phosphatase 6)
- Dyrk2 (dual specificity tyrosine phosphorylation regulated kinase 2)
- Eif3a (eukaryotic translation initiation factor 3, subunit A)
- Eif4ebp3 (eukaryotic translation initiation factor 4E binding protein 3)
- Eml4 (EMAP like 4)
- Eprs1 (glutamyl-prolyl-tRNA synthetase 1)
- Fam89a (family with sequence similarity 89, member A)
- Fasn (fatty acid synthase)
- Fcmr (Fc mu receptor)
- Fmo4 (flavin containing dimethylaniline monoxygenase 4)
- Foxn2 (forkhead box N2)
- Gsta3 (glutathione S-transferase alpha 3)
- Gtpbp3 (GTP binding protein 3)
- Herc1 (HECT and RLD domain containing E3 ubiquitin protein ligase family member 1)
- Hes1 (hes family bHLH transcription factor 1)
- Hmgcs1 (3-hydroxy-3-methylglutaryl-CoA synthase 1)
- Hnrnpu (heterogeneous nuclear ribonucleoprotein U)
- Hsd17b7 (hydroxysteroid (17-beta) dehydrogenase 7)
- Hykk (hydroxylysine kinase)
- Id4 (inhibitor of DNA binding 4)
- Ier5 (immediate early response 5)
- Ifnar2 (interferon alpha and beta receptor subunit 2)
- Igf2bp3 (insulin-like growth factor 2 mRNA binding protein 3)
- Igf2r (insulin-like growth factor 2 receptor)
- Igg-2a (gamma-2a immunoglobulin heavy chain)
- Il1a (interleukin 1 alpha)
- Irf1 (interferon regulatory factor 1)
- Kat6a (lysine acetyltransferase 6A)
- Kcnk5 (potassium two pore domain channel subfamily K member 5)
- Kdm2a (lysine demethylase 2A)
- Klf2 (KLF transcription factor 2)
- Klf3 (KLF transcription factor 3)
- Klf6 (KLF transcription factor 6)
- Klhl15 (kelch-like family member 15)
- Ldlr (low density lipoprotein receptor)
- LOC102546432
- Lpin1 (lipin 1)
- Lrig3 (leucine-rich repeats and immunoglobulin-like domains 3)
- Mab21l3 (mab-21 like 3)
- MFAP1B
- Mfsd2a (MFSD2 lysolipid transporter A, lysophospholipid)
- Msmo1 (methylsterol monooxygenase 1)
- Myorg (myogenesis regulating glycosidase)
- Nfat5 (nuclear factor of activated T-cells 5)
- Nipbl (NIPBL, cohesin loading factor)
- Noct (nocturnin)
- Notch1 (notch receptor 1)
- Nr0b2 (nuclear receptor subfamily 0, group B, member 2)
- Nrip1 (nuclear receptor interacting protein 1)
- Onecut2 (one cut homeobox 2)
- Otub2 (OTU deubiquitinase, ubiquitin aldehyde binding 2)
- P2ry2 (purinergic receptor P2Y2)
- Palm2akap2 (PALM2 and AKAP2 fusion)
- Pbrm1 (polybromo 1)
- Pcsk9 (proprotein convertase subtilisin/kexin type 9)
- Per2 (period circadian regulator 2)
- Pikfyve (phosphoinositide kinase, FYVE-type zinc finger containing)
- Plekhg3 (pleckstrin homology and RhoGEF domain containing G3)
- Plk2 (polo-like kinase 2)
- Prox1 (prospero homeobox 1)
- Ptprc (protein tyrosine phosphatase, receptor type, C)
- Ptprd (protein tyrosine phosphatase, receptor type, D)
- Rbm47 (RNA binding motif protein 47)
- Rec114 (REC114 meiotic recombination protein)
- Rhbdf1 (rhomboid 5 homolog 1)
- Rnd3 (Rho family GTPase 3)
- Rnf125 (ring finger protein 125)
- Shank2 (SH3 and multiple ankyrin repeat domains 2)
- Slc25a51l1 (solute carrier family 25, member 51 like 1)
- Sorl1 (sortilin related receptor 1)
- Sqle (squalene epoxidase)
- Srrm2 (serine/arginine repetitive matrix 2)
- St6galnac4 (ST6 N-acetylgalactosaminide alpha-2,6-sialyltransferase 4)
- Stambpl1 (STAM binding protein-like 1)
- Tbc1d8 (TBC1 domain family, member 8)
- Thoc5 (THO complex subunit 5)
- Tle1 (TLE family member 1, transcriptional corepressor)
- Tmcc3 (transmembrane and coiled-coil domain family 3)
- Tnpo1 (transportin 1)
- Tnrc6a (trinucleotide repeat containing adaptor 6A)
- Tpr (translocated promoter region, nuclear basket protein)
- Trim2 (tripartite motif-containing 2)
- Usf3 (upstream transcription factor family member 3)
- Xbp1 (X-box binding protein 1)
- Zfhx4 (zinc finger homeobox 4)
- Zfp189 (zinc finger protein 189)
- Zfp292 (zinc finger protein 292)
- Zfp354a (zinc finger protein 354A)
- Zfp518a (zinc finger protein 518A)
